Organism: Mus musculus
Source: Enrichr library RNAseq Automatic GEO Signatures Mouse
Set type: genes differentially expressed between conditions of a GEO RNA-seq study

Up-regulated or higher (250):
Tmem106c, Cul2, Uqcr11, Timm21, Prnd, Csnk2b, Degs1, Gsr, Rims4, Rae1, Dmtf1, Clmp, Ociad1, Ppm1f, Sdhb, Sdhd, Rp9, Mettl9, Ndufs3, Mrpl34, Abhd13, Nipsnap2, Gimap6, Pm20d2, Kxd1,
Tmem88, Mff, Abhd17a, Cox8b, Cyc1, Gatad1, Pts, Rassf6, Fem1a, Sri, Tlcd3b, Dlst, Slc25a5, Acaa1b, Dgcr6, Uqcrc1, Ndufb6, C1qbp, R3hcc1, Pcmt1, Arl2, Emc6, H4c18, Vopp1, Usf2,
Fh1, Ndufv1, Ddrgk1, Smad2, Cox6b1, Idh3b, Cbr1, Ubl3, Carnmt1, Cyp2f2, Ndufab1, Cox6c, Atp5f1b, Pnkd, Aldh4a1, Pdha1, Uqcrfs1, Unc119, Ybx1, Trabd, Pmpcb, Letmd1, Ptcd2, Vdac2, Parl,
Ubac1, Pdk1, Dynlt1b, Ndufa9, Sars1, Paip1, Arglu1, Zdhhc4, Svip, Slc25a11, Rtcb, Cox4i1, Uba52, Pdap1, Abcd3, Slc39a11, Rnps1, Klhdc4, Igfbp3, Clstn3, Mrpl43, Gsta4, Tm2d1, Rsph3a, Sdr39u1,
Pfkm, Cmtm4, Hmg20b, Cpm, Sharpin, Cadps2, Smim12, Kdr, Cox7a2, 4930453N24Rik, Rdh10, Mgst2, Atad3a, Cox7b, Ndufa10, Sparcl1, Stom, Gps2, Phb2, Ppp1r1a, Cox6a1, Amfr, Rfxap, Coq8a, Gm29216,
Nes, Dgat1, Tcf15, Psme1, St3gal6, Erg, Cyp2j6, Cox8a, Ppp1r2, Zfp553, Mrpl39, Rnf144a, Qdpr, Pskh1, Clptm1, Bcl6b, Unc50, Mtmr2, Abcb1b, Mlf2, Hsd17b10, Lrtm1, Rgs2, Chchd4, Gyg1,
Ddt, Ctnnbip1, C130074G19Rik, Crot, Slc25a16, Nectin2, Atp5me, Alad, Chchd3, Tspan15, Slc25a40, Ndufa3, Mul1, Bpnt1, GM21967, Yaf2, Tmem126a, Atp5mc3, Pccb, Pcmtd1, Mzt1, Rab4a, Sh3bp5, Suclg1, Atp5f1c,
Slc25a3, L2hgdh, Acsl1, Ess2, Eola1, Coq9, Pgls, Gm28437, Fabp5, Pigc, Ifi27, Ppa2, Ndufb9, Hormad2, Rab2b, Atp5pf, Kcng2, Icam2, Tbc1d2, Arpc1b, Cimap1c, Arpc1a, Osbpl2, Ldlrad3, Tax1bp3,
Tmem181b-ps, Mbd3, Pdgfb, Trp53i11, Tspan7, Pecr, Rmdn2, Atp5f1a, Npepl1, Abhd3, Prdx2, Nrarp, N4bp3, Snx7, Atp5pd, Ccs, Cdca7l, Acot13, Smdt1, Pdhx, Ces4a, Slc36a2, Stx18, Ggnbp1, Utp4,
Pcdh17, Cd93, Tmem267, Ndufs5, Ndufa8, Tmem243, Mrpl2, 2300009A05Rik, Cisd1, Cwc15, Sccpdh, Zfp768, Cox11, Dlat, Taldo1, Hnmt, Sult1a1, Sdhc, Fzd3, Nup54, Zfp644, Metap1, Ldhb, Pctp, Tmem204

Down-regulated or lower (250):
4930578G10Rik, Ablim2, Ace, Adam4, Adamts2, Adamts5, Adamtsl4, Adgra2, Adgrg4, Adra2a, Aff2, Ahdc1, Alpk3, Ampd3, Antxr1, Ar, Arhgap17, Arhgap10, Arhgap32, Arid1a, Atf7, Atf7ip, Atn1, Atp1b2, Atp2b4,
Atxn2l, Atxn7l1, BC100451, Bend4, Bgn, Bicra, Brd4, Btaf1, C1qtnf1, C1qtnf6, C2, Cachd1, Cacna1a, Cacna1b, Cacna1c, Cacna2d1, Cacng7, Cbfa2t3, Cbl, Cd248, Cic, Clcn4, Clip3, Clvs1, Col1a1,
Col1a2, Col5a1, Col6a2, Col6a3, Creb3l1, Creb3l2, Crebbp, Crtc3, Csf2ra, CT868723.1, Cyp27a1, Dclre1c, Ddr2, Deptor, Disp1, Dlg4, Dnm1, Dock8, Dop1b, Ecm1, Egfr, Eif4g3, Entpd4, Entpd4b, Ep300,
Fam124a, Fam151a, Fbln7, Fgd6, Fgfbp3, Fhip2b, Gabre, Galnt16, Galnt17, Gbf1, Gfra2, Gjc1, Glg1, Gli3, Gm10600, Gm12123, Gm12403, Gm13301, Gm13302, Gm13854, Gm15519, Gm15989, Gm16867, Gm17081, Gm20696,
Gm21451, Gm2163, Gm5578, Gm5859, Gm8145, Gm8818, Gnao1, Gpc6, Gpr63, Gpx3, Greb1l, Gucy1a2, H4c17, Hdx, Hmgcs2, Hr, Htra4, Htt, Ide, Ids, Ikbke, Inpp4a, Insyn2a, Insyn2b, Invs,
Iqsec2, Klhl29, Kmt2a, Kmt2d, Lamb2, Lonrf2, Loxl1, Lrg1, Lrp1, Ltbp1, Ltbp3, Mamld1, Map1a, Map3k7cl, Mbd6, Mid1, Mill2, Mospd3, Mrtfa, Muc6, Mycbp2, Myl2, Nav1, Ncor2, Nectin1,
Nfatc2, Nfic, Nhsl2, Nlgn2, Notch3, Ntrk2, Oxtr, Palld, Pbx1, Pcdh19, Pcdhga11, Pcdhgb7, Pcyox1l, Peak1, Peg10, Phactr1, Phc3, Phf24, Phf8, Pianp, Polr2a, Ppl, Prkag3, Prrg3, Prrt1,
Prrx1, Ptges3l, Ptpn23, Tns1, Rab15, Rad18, Rasgrp4, Rel, Ren1, Rassf4, Ror2, Ror1, Samd4b, Samhd1, Scart1, Sec24d, Sec31a, Selenon, Sema5a, Setd1b, Sfi1, Sfxn3, Sgsm2, Sh3d19, Sh3pxd2b, Sipa1l3,
Slc13a3, Slc29a3, Slc2a12, Slc7a8, Slc9a1, Slit3, Sned1, Snx29, Sod3, Sorcs1, Spata31f1a, Spata31f1b, Spata31f1d, Spop, Srcap, Srpx, Ssc5d, Stab1, Stac2, Steap3, Syp, Szt2, Tango2, Taok3, Tbc1d14,
Tcp11l1, Tgfbr3, Tiam1, Timp2, Tlr5, Tnrc18, Tnxb, Tox2, Tram2, Trpv2, Ttyh3, Vgll3, Vwf, Wipf1, Wnk1, Zbtb20, Zc3hav1l, Zdhhc14, Zdhhc9, Zfp169, Zfp36l1, Zmiz1, Zmiz2, Znrf2

Gene set: Microbiome Sex-Specific Diurnal Rhythms GSE77221 1
Study: GSE77221
